Sirp-Α Tolerogenic Training Pneumonia GSE147450 1
Mus musculus, Enrichr library RNAseq Automatic GEO Signatures Mouse

Study: GSE147450
Set type: genes differentially expressed between conditions of a GEO RNA-seq study

Up-regulated or higher (250):
Hey1, Cmbl, Bmyc, Gcat, Igf1, Insig1, AC149090.1, Tmlhe, Mmp12, Pla2g4b, Dnajb4, Esrrg, Ddah1, Cd320, Id2, Lipf, Cln8, Lpcat4, Dlg4, Fam171a1, Nus1, Gca, Ces2c, Slc2a6, Hsd17b7,
Cyp51, Gadd45g, Cd300ld, Lhpp, Gm13341, Aldh2, Cdkn2b, Atg12, Kcnk3, Cd276, Junb, GM43738, Crem, RP24-560O24.2, Eif2s3x, Litaf, Arl8b, Ccl7, Hilpda, Kdm6a, Cxcl1, Ppip5k1, Pard6b, Slc7a4, Rhov,
Ptgir, Prkcz, Dnaja4, Ccrl2, Cald1, Odc1, Ifrd1, Ndrg1, Gchfr, Stard4, Gadd45b, Ckap4, Haus2, Akr1b8, Pcdhgc3, Clec1a, Ct55, Mtus2, Bhlhe41, Syt3, Fads2, Apoe, Clec1b, Sgms1, Gas7,
Scd1, Lrrc27, Supt3, Gla, Lrrc3, Pianp, Bcam, Lgmn, Trpv4, Scd2, Cttn, Fabp4, Lin7c, Prxl2a, Mfap1a, Tollip, Speg, Sult4a1, Gm3650, Fads1, Hsd11b1, Rnf128, Arf4, Aldh5a1, Zfp868,
Zfp472, Coro2b, Slc25a33, Ehd4, Nr4a1, Csrp1, Pdk4, Adgrg1, Bloc1s6, Pla2g2d, Cdc25c, Rnf217, Gpcpd1, Kcnip4, Mreg, Kif1a, Tm7sf3, Crip2, 3110001I22RIK, Ier3, Ccdc102a, Tnf, Exd1, Msmo1, Klrb1b,
Spryd7, Cpeb1, Ptrhd1, Rgs1, Fbxo33, Gdf15, Epor, Ccl4, Acsl3, Slpi, Idi1, Gm20482, Stk32c, Ptk2, Clic6, Trem1, Sqle, Nfkbid, Tmem144, Cldn7, Ecm1, Ttll7, Tmcc2, Nptxr, Apoc1,
Cdc50b, Mfge8, Rgs10, Nxf7, Eid2, Cd69, Col4a2, Cd300a, Lipn, C1qc, Arl6, Spint2, Rasef, Wdfy1, Hmgcs1, B4galt4, Hmcn1, Gask1b, Gdpd1, Hcar2, Ephx2, Sbk2, Ric3, Ets2, Fdft1,
Zfp532, Rilpl2, Atf3, Csf1, BC028528, Atf4, Slc25a13, Rgcc, Kctd7, Sult2b1, Best1, Slc16a1, Scamp5, Has1, Fdps, Map1b, Tmem65, Ccl3, Maoa, Ms4a8a, Srgn, Suco, Cd200, Tmem92, Nfkbie,
Ppp2ca, Aopep, Mfap3l, Atg5, BC048546, Taf7, Ccl9, Ca5b, Pcdhga8, Cxcl2, Rab33b, Pde10a, Slc25a25, Sc5d, Cdkn1a, Osbpl5, Gcm2, Tpbgl, Cdk18, Gtf2b, Tcim, Smim3, Osgin1, Ggt5, Coq10b,
Eci3, Tmem237, Il6, Dynlt1a, Areg, Map6, Marco, Zswim5, Wfdc10, Hccs, Kcnj2, Aig1, Zranb3, Tuba1a, Cd24a, Plekha6, Pmaip1, Gatm, Tasl2, Fgf1, Cd209b, Sptbn5, Snap47, Marcksl1, Cxcl10

Down-regulated or lower (250):
4833420G17Rik, 9330151L19Rik, Abcc10, Acrbp, Actg-ps1, Acvr2b, Adam33, Adck2, Adgra3, Adgrl3, Agmo, Ak8, Amz1, Ankrd10, Ankrd13d, Ankzf1, Antxr2, Aoc2, Ap4m1, Arglu1, Arhgap29, B4galt3, Bace1, Bmf, Bub1b,
C5ar1, C5ar2, Ca15, Cad, Capn3, Caps2, Carmil2, Ccdc142, Ccdc88b, Cdan1, Cdk16, Celf3, Cep68, Cfap251, Chd5, Chst3, Cln3, Cnot3, Col20a1, Col26a1, Coro6, Cpa6, Cpsf1, Csf3r, Cspg5,
Cyp4f18, Cysltr1, Dcaf1, Ddx3y, Degs2, Dennd11, Dennd1c, Dennd4b, Disc1, Dna2, Dnajc17, Doc2g, Dtna, Dvl1, E2f4, E4f1, Ece1, Egfl8, Eif2s3y, Eif3j1, Ercc2, Evi5, F830016B08Rik, Fam193b, Flna,
Gabbr1, Gba2, Gbp7, Gbp8, Gigyf1, Gjc3, Glg1, Gm10384, GM10418, Gm12185, Gm14226, Gm14654, Gm15446, GM17555, Gm17907, Gm2011, Gm20683, Gm21244, GM21833, Gm21992, Gm28035, Gm28043, Gm37102, Gm43498, Gm44578,
Gm6264, Gm9776, Grk4, Gvin-ps4, H2bc8, Ppox, Herc4, Hexd, Hnrnph3, Iffo1, Igf2bp3, Igsf9, Ints6l, Ip6k1, Irf3, Itga10, Itpka, Jam2, Jmjd7, Katnip, Kcnj15, Kdm5d, Khdc4, Kifc2, Klhl17,
Klhl20, Kmt5c, L1cam, L3mbtl3, Lgals4, Sap25, Lrrc45, Lrrc75a, Lrrn4cl, Ly6m, Lzts2, Man2c1, Map3k11, Map3k12, Map3k7cl, Med23, Metap1d, Mettl25b, Mfap1b, Mllt3, Mov10, Mpp3, Msh4, Muc6, Mycbp2,
Myh10, Nck2, Ncoa5, Ndst2, Nek8, Neurl4, Nid2, Nrip2, Nsmf, Oas3, Ogt, Opcml, Parp11, Paxbp1, Pde1b, Pde5a, Phkg2, Pik3r6, Pitpnm1, Pld5, Pmepa1, Pnpla3, Pnpla7, Polg, Poli,
Polr1b, Polrmt, Ppp1r3d, Ppp4r1l-ps, Prdm15, Prx, Psd4, Psg23, Ptger2, Purg, Rab44, Rara, Rbm5, Rhbdl1, Rnf123, Rsrp1, Scarf1, Scrib, Secisbp2l, Sh2d4b, Sirpa, Sirt4, Skint8, Slc25a22, Slc25a28,
Slc2a4rg-ps, Slc4a2, Slc6a4, Slco1a6, Slfn4, Smyd2, Snx32, Socs2, Spaca6, Spg11, Spint1, Ssbp2, Stard9, Styk1, Sugp2, Sympk, Taf1c, Taok2, Tars3, Tbx6, Tchp, Telo2, Tex9, Tkfc, Tmc4,
Tmem131l, Tmem150b, Tmem265, Tmem53, Trim11, Trip6, Trmu, Uba7, Upb1, Usp21, Usp27x, Uty, Uvssa, Vamp1, Wdr97, Zbed6, Zbtb7b, Zbtb8a, Zdhhc12, Zfc3h1, Zfp217, Zfp276, Zfp512b, Zfp692, Zgpat
